Organism: Homo sapiens
Source: Enrichr library LINCS L1000 Chem Pert
Set type: genes differentially expressed after treatment with a drug or compound
Resource: https://clue.io/

Up-regulated or higher (36):
ACOT13 ARHGEF40 ARMC8 ASB1 ASB8 ATP5MJ BTN3A1 CD84 CHIC2 CIC CNIH1 CYP2D6 DAXX EGFR FAM50A FRAT1 FRAT2 GMIP GPATCH3 GPR25 HROB IQCH LHX1 LYRM1 MYL9
OXCT1 PPID PSME2 PTPN13 RNMT RPN1 STAT5B TFDP1 WASF3 ZFAND5 ZNF586

Down-regulated or lower (7):
- ZNHIT6 (zinc finger HIT-type containing 6)
- AKR1A1 (aldo-keto reductase family 1 member A1)
- CDK10 (cyclin dependent kinase 10)
- ATP6V1E1 (ATPase H+ transporting V1 subunit E1)
- CDC14A (cell division cycle 14A)
- ECEL1 (endothelin converting enzyme like 1)
- TMEM267 (transmembrane protein 267)

Gene set: CPC012 VCAP 24H-s1364-10.0
